Ing1 KO mouse GSE43318 sample 3107
Mus musculus, Enrichr library Gene Perturbations from GEO

Study: GSE43318
Set type: genes differentially expressed after knockdown, knockout, mutation or overexpression of the named gene
Resource: http://www.ncbi.nlm.nih.gov/geo/

Up-regulated or higher (297):
1810055G02Rik, 9530068E07Rik, Abhd17a, Acot7, Acta2, Actb, Actg2, Actn1, Adgra3, Adora2b, Ahnak, Akap12, Ankrd1, Anxa3, Anxa5, Anxa6, Aprt, Arln, Arpc1b, Arpc3, Arpc5, Ass1, Atox1, Atp1a1, Atp5f1c,
Atp5mc3, Atp5mf, Atp5mj, Atp6ap1, Atp6v0e, Atp6v1e1, Axl, Bag1, Bax, Bex3, Btf3, C1qbp, Carhsp1, Cavin2, Ccdc80, Ccdc86, Ccn2, Ccng1, Cd151, Cd44, Cd81, Cdipt, Cdkn1a, Cenpt, Chmp4b,
Chst2, Cited2, Ckb, Clptm1l, Cnih4, Col4a1, Col4a2, Col7a1, Col8a1, Colgalt1, Cpe, Crip2, Crlf1, Crtap, Csrp2, Cst3, Cstb, Dad1, Dbi, Ddah1, Dlk1, Dnajc5, Dnttip1, Dpysl3, Dusp7,
Edn1, Eef1a1, Eef1d, Eef1g, Eif3g, Eif3l, Eif4a1, Elob, Emp3, Ephx1, Erdr1x, Erp29, Etfb, Eva1b, F2r, Fhl1, Fkbp10, Fkbp4, Fkbp9, Flnc, Fnta, Fscn1, Gadd45g, Galnt18, Gapdh,
Gas6, Gask1b, Rgs16, Get3, Gfus, Ggnbp2, Gins4, Gja1, Glrx5, Gnb1, Gnb2, Got2, Gpx8, Gspt1, Gypc, Hbegf, Higd2a, Hnrnpc, Hsp90b1, Hyal2, Ier3, Igf2, Igfbp5, Ilk, Inhba,
Inpp5a, Jmjd6, Kctd10, Klf6, Klk8, Lamp1, Ldb1, Ldha, Leprot, Loxl1, Lrpap1, Lrrc15, Fez1, Maf1, Maged2, Map2k3, Mcam, Mdm2, Mfge8, Mgp, Mif, Mrpl12, Mrpl34, Mrps17, mt-Cytb,
mt-Nd1, Mtpn, Myadm, Myl9, Mylk, Nadk, Ndufa3, Ndufc2, Ndufs6, Nedd8, Nme1, Nomo1, Nop58, Npm1, Nrp1, Nuak2, Orc6, Ostm1, Oxct1, P3h4, P4hb, Pabpn1, Papss1, Pcolce, Pdia3,
Pdlim1, Pdlim7, Pgp, Phlda1, Phlda3, Picalm, Plp2, Polr1d, Polr2l, Ppia, Ppp1r18, Prdx4, Prkacb, Prkcsh, Psma2, Psmb4, Psmc3, Psmc4, Psmd1, Psmd13, Ptk2, Pttg1ip, Puf60, Rab26os, Rab2a,
Rab5c, Rabac1, Ranbp1, Rasa1, Rassf1, Rhob, Rhoc, Rnaset2b, Rnpep, Rnu6, Rpl27, Rpl28, Rpl3, Rpl34, Rpl36al, Rpl37, Rpl38, Rpl41, Rplp1, Rpn2, Rps19, Rps2, Rps25, Rps26, Rps27l,
Rps29, Rps3, Rps4l, Rps8, Rras, S100a11, Scamp4, Sec13, Senp3, Septin11, Serf2, Serinc1, Serpine2, Serpinf1, Sf3b5, Sh3bgrl3, Sif1, Slc25a5, Slc39a6, Slc6a6, Smdt1, Smim15, Smn1, Snrpf, Snx17,
Spcs1, Stip1, Strap, Stt3b, Supt4b, Syvn1, Tagln2, Taldo1, Tbca, Tceal8, Tfrc, Tgfb3, Thbs2, Thyn1, Timm17a, Timp1, Tmem147, Tmem234, Tmem254, Tmem43, Tmem50a, Tmem97, Tmsb4x, Tnfaip1, Tnfrsf12a,
Tomm6, Tpm1, Trim28, Trir, Tshz3, Tuba1b, Tubb4b, Txndc5, Ubg, Ubl5, Ugcg, Unc5b, Uqcr10, Uqcrc1, Vasn, Vim, Vps28, Wdr1, Wsb1, Wsb2, Wwc2, Ybx1

Down-regulated or lower (303):
Matr3, Gsto1, Sparc, Chchd10, Elavl1, Ubb, A730054J21Rik, Psmc2, Tram1, Ndufa6, Cdkn1c, Plac8, Hgsnat, Tmed10-ps, Bmper, Adprh, Mrpl28, Aars1, Arl1, Clec2d, Tmem126a, Nupr1, Atp5pd, Mfap4, Cavin1,
Psmb3, Gpx1, Hnrnpab, Fads1, Adh7, Errfi1, Gm12816, Twist2, Ly6a, Leprotl1, Zyx, Synpo, Rpl32, Psmd14, Tax1bp3, Sumo2, Ifi27, Sod1, Nenf, Ralbp1, mt-Co2, Ddx39b, Snrpg, Rpl10a, Hcfc1,
Col1a2, Rbp1, Mrps24, Ttc3, Park7, Mthfd2, Ets2, 4930533K18Rik, mt-Atp6, Ppp2ca, Scd1, Eif1, Cd63, Rn18s, S100a4, Idh2, Rpl19, Sgk1, Gm4832, Hsp90ab1, Tnfrsf11b, Cyb5a, Rps14, Eef1b2, Rpl7a,
Mrps18c, Brk1, Smim19, Tubb5, Dtnbp1, Timp3, Eif4ebp1, Egr1, Eif3f, Nt5c, 2410006H16Rik, Grsf1, Cebpb, S100a10, Copa, Pcsk9, Rps9, Hmgn2, Fth1, H2ac10, Bicc1, Fbln2, Npm3-ps1, Hjurp, Calm2,
Uqcrh, Rpl36a, Oat, Irgm1, Ubb-ps, Dstn, Ywhag, Fstl1, H2ac7, Eef2, Rps4x, Arpc2, Csrp1, Uba52, Rpl35, Adamts2, B2m, Selenof, Ctsk, Antxr1, Rps3a1, Atf4, Ifitm2, Col1a1, Spp1,
Lox, Grb10, Cfdp1, Atf5, Eif3c, H2ac15, Ptn, Atp5f1b, Eif4h, Fbxo6, Htra1, Dkk3, Klhdc2, H2az1, Marcks, Mrpl17, Rpl31, Trib3, Phgdh, Ecm1, Hint1, Gm10029, Gm5643, Prelp, Ptx3,
Degs1, Tceal9, Cox7a2l, Ywhab, Zfas1, Ifitm3, 2310022B05Rik, Ccl7, Chac1, Rap1b, Hspa9, Mcrip1, Atp5mg, H2ac12, Coxfa4, Rps16, 2310033F14Rik, Mmp14, Phf5a, Col5a1, Xbp1, Bzw1, Maged1, Krtcap2, Grina,
Rps15, Lars1, Vdac3, Il11ra1, Rps12, Ppib, Tmem109, Col6a1, Cyp1b1, Cenpb, Grem1, Oaz1-ps, Srsf1, Ddit4, Atp6v1a, Rpl12, Ywhaq, Kpnb1, Sem1, Wasf2, Flna, Arf6, Dhx15, Caprin1, Lima1,
Rpl18a, Thbs1, Hnrnpa1, Bcas2, Clic4, H2ac13, Pdgfra, Gm6988, Rpl9, Rps5, Prelid3b, H2ac20, Zfp36l1, Col3a1, Thoc7, Cd9, Morf4l2, Sec61g, Rpl26, Rps10, Aimp1, Cox6a1, Tpi1, Dynlt3, Stat3,
Psat1, Herpud1, Ndufa1, Tmem200b, Psap, Mtch1, Rps24, Ppic, Pcbp2, Fgf7, Sqstm1, Rpl18, Gadd45a, Akr1a1, Cyb5r1, Naca, Rpl39, Fn1, Cox6c, Cggbp1, Tmsb10, H3c13, Cox4i1, Slc7a3, Snhg12, Dcn,
Col16a1, Rpl24, Mt1, Ndn, Lgals3, H2ac21, Cdc16, Rps21, Il1rl1, Ndufa7, B230219D22Rik, Asns, Bgn, Nars1, Hypk, Rps7, Hspa8, Taf10, Pdpn, H3f3b, Nrep, Efemp2, Tuba1a, Wdfy1, Aebp1,
Scarf2, Ppid, Ccn4, Morf4l1, Ccn5, Adam9, Acot13, Rps12-ps24, Hspe1, Gstm2, Arf5, Uqcc2, Pgk1, Hspd1, Glg1, Psmb6, Prdx1, Rps13, H2ac22, Prnp, Xpot, Phf10, Lgals3bp, H19, Eif5a,
Anxa2, Pdap1
